# CELF4

Organism: Homo sapiens
Source: Harmonizome dataset LINCS L1000 CMAP CRISPR Knockout Consensus Signatures
Set type: gene perturbation
Association: gene-gene associations by differential expression of gene A following perturbation of gene B
Measurement: gene expression by L1000 assay

CUGBP, Elav-like family member 4. Members of the CELF/BRUNOL protein family contain two N-terminal RNA recognition motif (RRM) domains, one C-terminal RRM domain, and a divergent segment of 160-230 aa between the second and third RRM domains. Members of this protein family regulate pre-mRNA alternative splicing and may also be involved in mRNA editing, and translation. Multiple transcript variants encoding different isoforms have been found for this gene. [provided by RefSeq, Jul 2008] (NCBI Entrez Gene Database, 56853)

Increased expression (250):
CCL19, CXCL12, C7, NETO2, NPY1R, TNC, TMSB15A, KIF14, GZMK, DNASE1L3, CYP4B1, FIS1, NR2F2, RARRES1, OLFM1, ADH1C, PAN2, CDH1, PTGS2, SFRP1, CCL21, CCL5, CYP4F3, CSGALNACT1, NFIB,
LRP4, ACAT2, DHCR24, STOM, IL7R, DCXR, ADIRF, ITGA4, CXCL14, ADH1B, EFEMP1, KIF23, CCNF, C4BPA, CHRDL1, CDC42EP3, NCAPD3, SLC4A4, EMP2, PTGER4, GZMA, CES1, LGALS13, XPO7, AKAP12,
USP7, SHCBP1, LSM5, BRCA1, AGTR1, PIR, SPAG5, TFPI, CENPF, AOC3, CTSC, ABCC4, CD8A, GNAL, MTHFD1, NKG7, SPARC, GGH, OLFM4, TSPAN7, ADGRA3, KIF20A, MAOA, FAM171A1, SORD,
CDKN1B, FGF13, DMTF1, MYH11, FADS1, CELSR2, DAXX, SLC35E2B, SNCA, BEX1, CD93, COL4A3, ACKR1, CROCCP2, RGS5, ROBO1, PCYOX1L, LDB2, PIPOX, ADGRF5, ASPM, CLIC2, EIF1AY, TGM2, IGFBP5,
MGP, FABP1, SETBP1, ERLIN2, HNRNPA3, SLIT2, PLN, SACS, GTSE1, SDC1, PBK, BCHE, IL33, JADE1, L1TD1, LAMP3, ADGRL4, FGG, LANCL1, SUCLG2, C14orf132, NRN1, RTN1, DMBT1, GOLGA8A,
NLGN4X, CYP4F2, PGD, PON2, CD96, PBX3, MAFB, THBD, APOLD1, PRKCB, CAV1, IL27RA, TCIM, ADD3, CADPS2, RNF167, SLC6A14, CFI, CDH2, RUFY3, HNRNPA1, SELL, HMGB3, OPN3, LTB,
CELF2, ALPL, VWF, CYFIP2, HSD17B6, GCLC, NUCKS1, GNPTAB, KIF18B, HELLS, TP53TG1, PRDX2, AFM, LONP2, FGFR3, ACOT7, CENPE, HSD11B1, ISYNA1, FBXO5, ZBTB20, NTS, KIF18A, TARP, TMT1A,
FECH, PNN, TNFSF13B, FAM13A, PCGF2, AOPEP, FKBP5, SYBU, TMEM255A, PLA1A, NID1, ABCA3, KCNAB1, TSPYL5, ARHGEF10, NELL2, CD320, CXCL9, SORBS1, BARD1, RRM2, NCAPG, FMO3, FANCI, CPOX,
BRD8, SCD, DIAPH2, EMCN, SEMA6A, CHSY1, DLGAP5, HPD, CXADR, CR2, NANOG, TMX4, KIF15, PRC1, SAA4, COL14A1, ADGRG2, TBC1D9, RELN, FGA, EPAS1, SLC6A15, NDC80, OIP5, ST6GAL1,
DCK, PASK, GINS3, HLA-DOB, HMMR, EPHB2, DEGS1, CDH5, SLC25A15, CTSW, DBF4, BAHCC1, RRM1, NHS, CD302, PTGER2, CYP2C18, CDC25B, MMP12, POGLUT2, CXCL6, SOAT1, TFDP1, CYP2C8, ADH1A

Decreased expression (250):
MAP7, RHOBTB3, DLK1, SSBP2, KRT19, HMOX1, BMP4, DSP, S100P, PERP, ZNF91, KLK10, CHAC1, AMIGO2, COL11A1, SOX9, TPM4, TUFT1, SERPINB2, DHRS2, LTF, KRT23, SCRG1, FST, H2BC12,
RELB, KRT17, JUNB, GFAP, TIMM22, NRCAM, ECM1, BIK, GRIA2, FABP7, PLIN3, HS2ST1, TNFRSF12A, KLK6, CEMIP, ASNS, TUBB2A, KRT14, PEA15, RNASE1, HERPUD1, STAT3, LHFPL2, ADM, KRT7,
KLK11, KLK5, SLN, CHI3L2, CRYAB, KRT18, SFN, TACSTD2, PITX1, ISG20, HLA-B, TPD52L1, PMP22, SLC1A3, CD74, WASHC4, APOD, H1-2, SERPINB5, SST, EGR1, GAB2, CSRP3, F13A1, EMX2,
HACD1, MYBPC1, H2AC6, CLTB, PPP1R3C, S100A7, SPINT2, ITGA6, EVI2A, MTCL1, MB, ATF3, EMP1, MYRF, MYO6, CALB2, SCGB2A1, DDIT3, RFTN1, COPS7A, CLIC4, SERPINB1, MFAP5, NDFIP1, PLAU,
HSPB1, ZNF395, TRIB3, DKK1, CYB5R1, CALR, TNFSF10, CD163, GBP2, CKM, TNFSF9, ALOX5AP, H1-0, TNIP1, EHF, FOLR1, PHACTR2, RGCC, SLC2A5, TLK2, CPM, SOWAHC, DNAJB2, RRAGC, HLA-A,
AGT, BTG2, ARMCX3, CD9, ADAMTS5, IFIT3, PPP1R15A, SLC38A1, GASK1B, MBL2, TNFSF4, ZNF665, SPINK2, PLAUR, EPYC, RAB11FIP1, ARHGEF3, GRAMD2B, CKAP4, GADD45A, ABLIM1, FTH1, SLC7A5, BCAS4, IER5,
SPATS2L, TRAF3IP2, CREB1, HNMT, LIF, SH3GLB1, TOM1, OPTN, KLF10, PHYH, S100A14, RTP4, TENT5A, ST6GALNAC5, SERPINI1, PEG3, CAMK2N1, PDP1, TPD52, DUSP14, OSR2, HDAC9, CLDN4, ADAM10, TM4SF1,
LGALS8, BSG, MVP, FOSL1, CLDN7, DUSP5, DNAJB6, BAALC, PDE4DIP, PSG5, INPP4B, RASGRP3, CEBPG, DNAJC6, GALNT7, VTCN1, TRIM16, ACTN4, RUBCNL, S100A11, BHLHE41, GALNT3, RCAN1, CHGB, DAB2,
FAM30A, ACTC1, PLPP2, MARCHF6, CD14, VAMP2, TNFAIP6, TREM2, STK38L, VAMP8, ZMAT3, KCTD5, PLK2, COPA, TNNC1, HMGCS2, CD55, CHRNA1, MMP7, IL24, H2BC5, GALE, LAT2, TARS1, RUNX1,
TNFRSF1A, MFGE8, MYL1, HEBP2, SCGB1D2, ENC1, WDR41, POLDIP2, S100A8, LMNA, SNAP25, CX3CR1, SLC17A5, TRPS1, QPCT, HSPA6, ITPKC, GOLPH3, SNAI2, SLC7A11, SLC3A2, FJX1, PLPP3, UBE2M, IGF2R

Link: https://ncbi.nlm.nih.gov/gene/56853
